Organism: Homo sapiens
Source: Harmonizome dataset Tahoe Therapeutics Tahoe 100M Perturbation Atlas
Set type: drug perturbation
Association: gene-drug perturbation associations by differential expression of gene following drug perturbation
Measurement: gene expression by RNA-seq

Increased expression (100):
UBR5, GBE1, RBPJ, KMT2C, ZNF292, CABIN1, SMYD3, NUP58, EEF2, PIAS2, HELZ, GNPDA1, RERE, ATRN, KDM3A, EGLN1, FMNL2, RPL3, HNRNPA1, PTK2, USP9X, SREBF2, DST, NGLY1, EEF1A1,
ERO1A, KDM6A, NFIA, PDK3, CAMTA1, DYRK1A, PFKFB4, QKI, YEATS2, ARID2, CHD7, ARFGEF3, AGAP1, PRKRIP1, DDX17, MED13L, CTNNA2, OGA, TAF15, FAM168A, PTCH1, DHX15, KMT2E, SRSF4, ATP11A,
PARD3, FOXO3, WSB1, TTC28, PGK1, PFKFB3, AUTS2, ADAR, KDM1A, GYS1, P4HA1, KIAA1958, SSBP2, PPP2R2A, DIDO1, EIF4B, BNIP3L, JARID2, HUWE1, MLLT10, ZNF638, DYNC1H1, CCNY, HACE1, PHIP,
BIRC6, UBA6, TOP2B, BNIP3, SRRM2, TANC2, CHSY1, ARID1B, MACF1, MSI2, NCOR1, ZNF608, PPFIA1, INSIG2, TRIO, XPO1, BBX, BTAF1, FAT1, SUN1, CASC3, CDC73, PTTG1IP, PCNX1, MXI1

Decreased expression (100):
- ERBB4 (erb-b2 receptor tyrosine kinase 4)
- SLIT2 (slit guidance ligand 2)
- SCD (stearoyl-CoA desaturase)
- SEMA3D (semaphorin 3D)
- PTMA (prothymosin alpha)
- IFI6 (interferon alpha inducible protein 6)
- MCTP1 (multiple C2 and transmembrane domain containing 1)
- RIGI (RNA sensor RIG-I)
- SOX4 (SRY-box transcription factor 4)
- HSP90AA1 (heat shock protein 90 alpha family class A member 1)
- ACTG1 (actin gamma 1)
- EIF4G3 (eukaryotic translation initiation factor 4 gamma 3)
- RPLP1 (ribosomal protein lateral stalk subunit P1)
- STAT1 (signal transducer and activator of transcription 1)
- RPS6 (ribosomal protein S6)
- TMSB10 (thymosin beta 10)
- HSPA5 (heat shock protein family A (Hsp70) member 5)
- PDE4D (phosphodiesterase 4D)
- RPS8 (ribosomal protein S8)
- RPS24 (ribosomal protein S24)
- RPL34 (ribosomal protein L34)
- HSPD1 (heat shock protein family D (Hsp60) member 1)
- PRICKLE1 (prickle planar cell polarity protein 1)
- RPLP2 (ribosomal protein lateral stalk subunit P2)
- CTNNA3 (catenin alpha 3)
- HMGB1 (high mobility group box 1)
- RPL12 (ribosomal protein L12)
- MLIP (muscular LMNA interacting protein)
- RPL31 (ribosomal protein L31)
- RPL35A (ribosomal protein L35a)
- CADM2 (cell adhesion molecule 2)
- RPL19 (ribosomal protein L19)
- RBBP6 (RB binding protein 6, ubiquitin ligase)
- RPS5 (ribosomal protein S5)
- MYL12A (myosin light chain 12A)
- CASK (calcium/calmodulin dependent serine protein kinase)
- GAPDH (glyceraldehyde-3-phosphate dehydrogenase)
- RPS19 (ribosomal protein S19)
- TPT1 (tumor protein, translationally-controlled 1)
- BNC2 (basonuclin zinc finger protein 2)
- VCL (vinculin)
- EIF5B (eukaryotic translation initiation factor 5B)
- MYL12B (myosin light chain 12B)
- RPL5 (ribosomal protein L5)
- ZBTB20 (zinc finger and BTB domain containing 20)
- OSBPL10 (oxysterol binding protein like 10)
- EIF1 (eukaryotic translation initiation factor 1)
- VIM (vimentin)
- PFN1 (profilin 1)
- CRK (CRK proto-oncogene, adaptor protein)
- RPS21 (ribosomal protein S21)
- VMP1 (vacuole membrane protein 1)
- AKAP6 (A-kinase anchoring protein 6)
- RPL9 (ribosomal protein L9)
- HHIP (hedgehog interacting protein)
- RPL28 (ribosomal protein L28)
- PARP14 (poly(ADP-ribose) polymerase family member 14)
- RPS29 (ribosomal protein S29)
- PCNX4 (pecanex 4)
- NFE2L2 (NFE2 like bZIP transcription factor 2)
- RPS28 (ribosomal protein S28)
- PMP22 (peripheral myelin protein 22)
- HMGA1 (high mobility group AT-hook 1)
- HSP90B1 (heat shock protein 90 beta family member 1)
- IARS1 (isoleucyl-tRNA synthetase 1)
- RPS20 (ribosomal protein S20)
- PRH1 (proline rich protein HaeIII subfamily 1)
- NRG1 (neuregulin 1)
- ANKS1B (ankyrin repeat and sterile alpha motif domain containing 1B)
- RPL26 (ribosomal protein L26)
- LARS1 (leucyl-tRNA synthetase 1)
- PHF14 (PHD finger protein 14)
- EIF2AK2 (eukaryotic translation initiation factor 2 alpha kinase 2)
- BICD1 (BICD cargo adaptor 1)
- RPS27A (ribosomal protein S27a)
- CCDC138 (coiled-coil domain containing 138)
- RPL32 (ribosomal protein L32)
- RPL18 (ribosomal protein L18)
- FTL (ferritin light chain)
- MTHFD1L (methylenetetrahydrofolate dehydrogenase (NADP+ dependent) 1 like)
- RPS23 (ribosomal protein S23)
- VDAC1 (voltage dependent anion channel 1)
- SIK2 (salt inducible kinase 2)
- ARL6IP1 (ARL6 interacting reticulophagy regulator 1)
- BRCA1 (BRCA1 DNA repair associated)
- ISG15 (ISG15 ubiquitin like modifier)
- FBXL7 (F-box and leucine rich repeat protein 7)
- NARS1 (asparaginyl-tRNA synthetase 1)
- RPS2 (ribosomal protein S2)
- SOX2 (SRY-box transcription factor 2)
- ZRANB2 (zinc finger RANBP2-type containing 2)
- ZNFX1 (zinc finger NFX1-type containing 1)
- DNAJC8 (DnaJ heat shock protein family (Hsp40) member C8)
- PSMA7 (proteasome 20S subunit alpha 7)
- ZSWIM6 (zinc finger SWIM-type containing 6)
- PABPC4 (poly(A) binding protein cytoplasmic 4)
- THADA (THADA armadillo repeat containing)
- NUCKS1 (nuclear casein kinase and cyclin dependent kinase substrate 1)
- ID3 (inhibitor of DNA binding 3)
- DNAH14 (dynein axonemal heavy chain 14)

Set: Ferulic acid_C-33 A
Ferulic acid perturbation in C-33 A cell line (Tahoe Therapeutics)
